Organism: Homo sapiens
Source: Enrichr library LINCS L1000 Chem Pert
Set type: genes differentially expressed after treatment with a drug or compound
Resource: https://clue.io/

Up-regulated or higher (6):
MMP3 GPX3 POLG2 DEPP1 HPGD CD163

Down-regulated or lower (30):
SELENBP1, LIF, IER3, PHLDA1, BTG2, AZGP1, ALDH1A3, GPM6B, MYC, RCAN1, ZFP36, EGR3, FAS, IGFBP3, PHLDA2, SERPINB5, TMSB15A, FOSB, DHRS2, EPHA2, FABP5, PER2, GPRC5A, FGF13, ID4,
MME, JAG1, SNAP25, DUSP4, NEFH

Gene list: LJP006 BT20 3H-afatinib-3.33
